Keyword incidences filtering number gene, PMC6585545 (Table2)
Homo sapiens, Enrichr library Table Mining of CRISPR Studies

Study: PMC6585545
Set type: hits from tables of published CRISPR screens

Genes (21):
BDNF, BRAF, CTCF, DNMT1, DNMT3B, EGFR, EZH2, HDAC1, HDAC2, HDAC3, HDAC4, IGF2, MECP2, MYC, PTEN, SIRT1, STAT3, TET1, TP53, VDR, YY1
